# BRD-K64800655_PHA-793887_SKBR3_24_h_1.11_um

Organism: Homo sapiens
Source: Harmonizome dataset LINCS L1000 CMAP Signatures of Differentially Expressed Genes for Small Molecules
Set type: small molecule perturbation
Association: gene-small molecule associations by differential expression of gene following small molecule perturbation
Measurement: gene expression by L1000 assay

Increased expression (56):
- PRKCQ (protein kinase C theta)
- SPINK2 (serine peptidase inhibitor Kazal type 2)
- LAMP2 (lysosome associated membrane protein 2)
- SDC4 (syndecan 4)
- GAGE3
- SELENOP (selenoprotein P)
- MAGEA3 (MAGE family member A3)
- HOPX (HOP homeobox)
- SESN1 (sestrin 1)
- H2BC12L (H2B clustered histone 12 like)
- ABCG1 (ATP binding cassette subfamily G member 1)
- PCP4 (Purkinje cell protein 4)
- COL4A5 (collagen type IV alpha 5 chain)
- ETNK1 (ethanolamine kinase 1)
- TPP1 (tripeptidyl peptidase 1)
- ASCL1 (achaete-scute family bHLH transcription factor 1)
- H2AC6 (H2A clustered histone 6)
- NEBL (nebulette)
- SCARB2 (scavenger receptor class B member 2)
- L1CAM (L1 cell adhesion molecule)
- SEMA6A (semaphorin 6A)
- GALNT7 (polypeptide N-acetylgalactosaminyltransferase 7)
- PRAME (PRAME nuclear receptor transcriptional regulator)
- DCT (dopachrome tautomerase)
- AHCYL1 (adenosylhomocysteinase like 1)
- PLEKHA5 (pleckstrin homology domain containing A5)
- SFTPC (surfactant protein C)
- PRSS21 (serine protease 21)
- BTBD3 (BTB domain containing 3)
- SMCO4 (single-pass membrane protein with coiled-coil domains 4)
- SFTPA2 (surfactant protein A2)
- 1060P11.3
- RHOB (ras homolog family member B)
- RAMP1 (receptor activity modifying protein 1)
- SFTPB (surfactant protein B)
- LPCAT1 (lysophosphatidylcholine acyltransferase 1)
- NLRP2 (NLR family pyrin domain containing 2)
- TFAP2B (transcription factor AP-2 beta)
- ACSL3 (acyl-CoA synthetase long chain family member 3)
- H2BC5 (H2B clustered histone 5)
- LMO3 (LIM domain only 3)
- UGT2B28 (UDP glucuronosyltransferase family 2 member B28)
- CALB1 (calbindin 1)
- IFI27 (interferon alpha inducible protein 27)
- RAB11FIP1 (RAB11 family interacting protein 1)
- H2BC12 (H2B clustered histone 12)
- TNS1 (tensin 1)
- GAA (alpha glucosidase)
- ZNF652 (zinc finger protein 652)
- LGMN (legumain)
- MAGEA6 (MAGE family member A6)
- TSC22D1 (TSC22 domain family member 1)
- CHGB (chromogranin B)
- PVALB (parvalbumin)
- MAF (MAF bZIP transcription factor)
- PGC (progastricsin)

Decreased expression (71):
CCNB2 MAD2L1 FAS NUSAP1 HDGFL3 TLE4 SMC4 EIF1AY H2AZ2 H4C3 MCM7 ANP32E POLE2 DLGAP5 STMN1 HMMR DDX3Y TRIM29 KIF20A PRDX2 TBC1D4 CLDN3 FBXO21 RAPGEF5 SCGB2A1
KDM5D CALR LSM5 PLK1 GTPBP8 CCL2 NDC80 CKS2 PSAT1 ASNS COXFA4 KIF23 CENPA DCN AURKA RPS4Y1 IGHM TSPYL5 CDK1 SFN PCLAF CDC20 TMPO CDCA3 PDGFRA
GUCY1B1 ENC1 CYBA CCNA2 TMSB15A RGCC CA2 KRT5 KRT6B LCN2 TNFAIP6 GARRE1 GINS2 RPA3 ID4 HMGB2 TTK COL1A1 CCNE2 KRT15 SFRP4
